Organism: Homo sapiens
Source: Harmonizome dataset LINCS L1000 CMAP CRISPR Knockout Consensus Signatures
Set type: gene perturbation
Association: gene-gene associations by differential expression of gene A following perturbation of gene B
Measurement: gene expression by L1000 assay

Increased expression (249):
MAP7, CHAC1, TACSTD2, CXCL9, TPSAB1, DYNLL1, DDAH1, CXCL1, ARNT2, P3H2, CD40, RHOB, PHACTR2, GNA11, BASP1, MEIS2, CITED2, ASNS, S100P, C1QA, ANXA3, C1QB, NXN, AMOTL2, PLA2G4A,
NBPF10, RTN2, TBC1D9, RND3, RIN2, CSRP3, PRG2, MGAM, SIK1, SLC38A1, TYMP, DNMT1, SGK1, LIMCH1, ALDH3A2, TYMS, EFNB2, KIF5B, DNM1, SHB, TGFB1, CPB1, MTCL1, MNDA, GEM,
PMP22, CEACAM6, HLA-DPA1, LGALS2, PKM, LTF, CCL19, KRAS, WSB1, TLN1, RRM2, AKR1B1, DGKZ, PILRB, ADAMDEC1, WDR7, IDO1, PAX5, ANKRD10, CXCL10, MS4A3, DNAJA3, GNG11, CTBP2, DOCK9,
S100A9, TRIM28, AGAP1, BRD4, ARID1A, MTUS1, JAG1, YARS1, TARS1, MET, ACADVL, NEAT1, PLK2, SLC4A2, COL6A2, MYC, CEACAM8, GULP1, H2AX, KRT7, TRIB3, CCNL2, EML3, CUX1, DPYSL2,
COL4A5, LPCAT1, MPRIP, NR4A1, SOD2, RBPMS, ECHDC2, P2RY13, SBF1, MID1IP1, EIF3B, NUCB1, TGFA, HSPG2, ZSWIM8, ACTN4, AUTS2, TENT4A, ADARB1, JUNB, S100A12, HGS, DEFA4, SLCO4A1, ODC1,
KCNK3, PI4KA, RPS4Y1, TGM2, TSPAN12, SNRNP70, TBC1D8, CHST2, ENPP2, MEST, PPP1R15A, PTK2, APMAP, ZZEF1, CCDC86, EXT1, ACO2, CST7, RNASE1, MTRR, BPI, CD46, CDC34, CLC, RPL10,
ABHD17A, RNF19B, CHIC2, PAXIP1, PTBP1, NMU, MARCHF6, RAD23B, NUMA1, KIAA0930, WASF1, YBX3, IGHMBP2, CAMP, DMPK, PPL, HDHD5, ARGLU1, PLD3, CERK, OSBPL10, USP48, ADGRF5, ACSL1, DENND4B,
LSS, SMAD7, DUSP1, ATP2A3, STK39, GUCY1A1, HHEX, CD55, NUP50, FOSB, TACC2, TXLNA, CAV2, LRP5, MMP9, CLDN4, TFPI2, RC3H2, MED15, MS4A6A, PLXNB2, CPA3, CCNA2, PTK2B, DLG1,
DMXL2, CACNA2D2, FBLN1, ATP1B1, BCAT2, IFT122, FOXF1, CDC42BPB, GTSE1, MAPKBP1, LYST, RBFOX2, CDA, CXCL11, MAP3K5, LTBR, DAZAP1, TOMM40, ELP1, FOXM1, FGL2, TIMELESS, IMPA2, GZMA, CDS1,
S100A8, PDE10A, CDR2L, DVL1, ULK1, NUSAP1, HSPB1, CXCL13, CTNND1, CRISP3, NELFB, DGCR8, NCF4, CENPM, CD9, NBL1, SOCS1, NR4A2, PIP5K1C, NAV2, CLGN, CWH43, PLPP3, MCM2

Decreased expression (250):
MT1X, SPRED2, SRPX, AK4, MATN2, ACTA2, S100B, MT1H, THBS2, PLP1, TUBB2B, SELENOP, MT1HL1, TUBB2A, VCAN, CRABP1, SELL, MAL, LCP1, ADO, CXCL12, CASP2, RRAS2, PHLDA1, LRP4,
MAB21L2, NSG1, IFI6, OXTR, MT1G, PMP2, USP7, DDX11, PDCD4, FGF1, CYP1B1, ALCAM, FABP7, IFITM1, F3, TYRP1, ATP10B, BHLHE41, SEMA5A, DOK5, LGALS4, SPARC, MT1F, CD36, GAP43,
RBM34, LGALS3, DIRAS3, POSTN, FABP1, OLFML3, CDH2, ZMAT3, SRPX2, PLIN3, LAGE3, GLDC, AZIN1, S100A10, EIF2S3, FAR2, MEN1, GFUS, MT2A, LRRN3, GSTO1, TIMP4, CTNNB1, SLC2A10, FANCA,
JAM2, ETFB, TMEM255A, ARID4A, PNMA8A, SCRG1, IKBKE, RAMP1, LMO2, ALDH5A1, GPM6B, SSR3, XPO7, SMARCE1, TP53I3, RUBCNL, VSNL1, ABCG2, PEX2, SERPINB9, CXCL14, AKR1B10, PADI2, PECR, CARHSP1,
SNHG32, LINC00623, UCHL1, MAP2K6, DMD, GPM6A, BCAT1, ARHGEF40, RGS10, UBE2E3, SP110, NUTF2, LGALS3BP, SKP1, TSPAN31, COPZ2, SH3BP5, MFAP5, APOD, CRIP1, S100A7, CD99, TMT1A, SPINK1, GRB7,
ITM2A, PRKCA, RNASET2, ANO10, C14orf132, SORL1, MFAP3L, LYPD1, SSPN, ABAT, GLOD4, TCTN2, CCDC90B, CCNG1, RPL36, SOX10, ATP6V1H, EGR2, MT1E, IFI27, BEX1, NGRN, SYBU, CHRDL1, CEACAM7,
UGT2B28, FEZ1, GDF3, TCF7, DDB2, ESD, RPP40, ATP10A, ITIH2, BAMBI, KRT1, ASH2L, AGT, GPX2, DAXX, GYPC, EYA2, CASP7, PABPC3, PTDSS1, PLK1, PTPRZ1, ACOX2, AREG, SERPINA5,
GPA33, GPRC5B, RAB8B, TRIM22, ID4, ATP1A2, JPT1, ADD3, PLLP, GAS2, SPON1, ACSL6, IKZF1, DMAC2L, CGRRF1, CD3E, TSPAN3, COX4I1, BAALC, UQCRC2, GMFB, CSPG5, COX5B, ASS1, ANXA2P2,
L1TD1, SMAD2, MACIR, ABCA8, OLFM1, FAXDC2, HOMER1, C1QTNF3, COQ8A, PHACTR1, ARL6IP1, ADGRG2, SSBP2, SGCG, EPHB2, CDH3, SPINK2, RPL36AL, SLC35E3, FNTA, MIA, EAPP, APOA2, HNRNPL, XIC,
UGT2B15, PHF20, DUSP11, LSM5, AQP1, PITX3, LY86, CRELD2, GLIPR1, OPHN1, C6orf62, SPAG16, DUOX2, CHMP1B, PPBP, PUF60, DNAJB4, GPX7, MAP1A, VEGFD, MAGT1, ENPP1, TNFAIP3, CHEK2, CFI

Set: CDKN1A
cyclin-dependent kinase inhibitor 1A (p21, Cip1). This gene encodes a potent cyclin-dependent kinase inhibitor. The encoded protein binds to and inhibits the activity of cyclin-CDK2 or -CDK4 complexes, and thus functions as a regulator of cell cycle progression at G1. The expression of this gene is tightly controlled by the tumor suppressor protein p53, through which this protein mediates the p53-dependent cell cycle G1 phase arrest in response to a variety of stress stimuli. This protein can interact with proliferating cell nuclear antigen (PCNA), a DNA polymerase accessory factor, and plays a regulatory role in S phase DNA replication and DNA damage repair. This protein was reported to be specifically cleaved by CASP3-like caspases, which thus leads to a dramatic activation of CDK2, and may be instrumental in the execution of apoptosis following caspase activation. Multiple alternatively spliced variants have been found for this gene. [provided by RefSeq, Nov 2010] (NCBI Entrez Gene Database, 1026)
Link: https://ncbi.nlm.nih.gov/gene/1026
